Beta-Catenin Ewing Angiogenic Switch GSE124523 2
Homo sapiens, Enrichr library RNAseq Automatic GEO Signatures Human

Study: GSE124523
Set type: genes differentially expressed between conditions of a GEO RNA-seq study

Up-regulated or higher (250):
RAPGEF2 DHRS3 HSPA2 FAT1 AHRR FSTL1 PDZRN3 LAPTM4B LMO4 LUM AFF1 CALD1 QSER1 TLN2 TENM4 SLFN12L PDE2A SYDE2 AVIL TRIO TGFBI ATP9A SALL4 TSHZ3 LRRC8C
DDAH1 DAP CLVS2 MYO1B TANC1 ARHGAP29 FAM171B UBE2H PCDHA11 OLFML2A TPD52L1 FGD6 RIMKLB GABRB2 TMEM132B SCN3A ENPP1 SMAD7 HEATR5A DOK5 GREM2 LAMA3 TNIP3 ZC3H12B OGDHL
GXYLT2 DSEL KANSL1L HERC1 PDGFRB OSBPL1A ADAM19 NRP2 OAT NPR3 RIC1 PAG1 AQP3 PCDHGC5 HOXD10 SHISAL1 PCDHGC3 PCDH10 SLC25A36 GORASP2 ZNF521 PENK USP28 PAPPA GSDME
TET2 MED13L DOP1B ALCAM SYNPO2 PTPN21 FAT3 GNAI1 FOXC1 ATP11B POU4F1 EPHA7 TGFB2 NRCAM AC013264.1 SIX1 CYP24A1 ALS2 SIX4 AXIN2 AMDHD1 ATXN1 MCC SMG1 SPATS2L
WIF1 LAYN CABLES1 ACSS1 FRZB LRRN1 RUNX2 CCDC3 ITGB8 MATN3 GALNT1 MEOX1 TEAD1 KREMEN1 FREM2 KRT81 DAB2 DIP2B PDE3A BMP7 QKI ENOX1 TBC1D2B TCF7 EBLN2
PCSK9 NDNF NKAIN2 ARHGAP32 ZCCHC12 IGFBP5 AHR PARVG RCAN1 MGAT4A PIK3C2B ZFHX4 ETNK1 PDZD2 GFOD1 SNED1 PKD1P5 GALNT18 ROR1 LOXL4 ZNF608 MT1X FHL1 NKD2 LYN
RP11-1094M14.8 PDE7B CCNG2 FZD7 APC MAGEE1 HMCN1 CYP20A1 DIRAS2 SLC4A7 CYTH3 KCTD10 INPP5A GLRX TMTC2 COLEC12 TPM1 SYTL2 BNC2 DDI2 ZBTB34 ROBO2 AMBN CXCL11 ZEB2
ZNF804A ITPRIP GGTA1P BMPR2 FOXQ1 PPFIBP1 CACNA1C NR1D2 SGCD FST TJP1 COL4A1 ANO4 MAOA COL3A1 PTPRG CDKL5 ITGA11 SVEP1 DDIT4L PTGR3 TACC2 SMAD5 ZFX CMTM4
LOX HEG1 KLHL7 ZNF107 VPS13D SPHKAP LPP CPD CEP162 EPB41L2 FARP1 MASP1 ZNF714 CTTNBP2 ARHGAP5 AASS ASIC2 DOCK9 NET1 TGFBR1 CEACAM1 TGM2 SKIC3 NKD1 ABLIM1
TSHZ1 THSD4 TNFRSF19 MAP1B FRMD6 SLC17A5 RARB RGS7 THBS1 TMEM263 FNIP2 LRCH2 RAPH1 ATP1A1 SLITRK6 FBLN7 RASL11B COL4A2 PMP22 COL6A3 MMP15 CAMK1D RAB3GAP1 ACP3 IL17RD

Down-regulated or lower (250):
A4GALT, ABCC3, AC110615.1, ACTL8, ADAMTS15, ADGRA1, ADISSP, ADM, ADRB1, AGPAT2, AKAP7, ALDH4A1, ALX1, ALX4, ANGPTL4, AP5S1, APELA, APRT, ARHGAP17, ARHGDIA, ARHGDIB, ARHGEF1, ART3, B3GALT6, B4GALT3,
BAALC, BCAT2, BCKDHA, BSCL2, C12orf75, CA9, CCDC106, CCDC12, CD320, CD79A, CD99, CDR1, CDT1, CENPB, CFAP69, CHCHD10, CHRDL1, CLEC11A, CLPP, COPS6, COQ8A, CORO7, CRABP1, CSPG5, CST3,
CTA-313A17.3, CTRL, CUTA, DBNDD1, DBNDD2, DHCR7, DNAH11, DOC2B, DRD1, DTNBP1, DUSP23, DUT, DYNLRB1, EBF2, EBF3, EBP, ECH1, EEF2KMT, EEFSEC, EIF3FP3, EIF4EBP1, EPAS1, EVA1C, EVI2B, EXOSC5,
EXOSC7, F2R, FADD, FAM163B, FAM174C, FAM86B1, FARSA, FBL, FCGRT, FDFT1, FLOT1, FOLR2, FRMD3, FZD4, GAB2, GAMT, GJC2, GNB2, GPANK1, GPX1, GPX4, GRHPR, GSTM4, HAP1, HCFC1R1,
HSPA12B, HTR3B, ICAM2, IFITM3, IFT122, IL27RA, IMP3, IMPA2, IMPDH2, ISG15, ITGA5, ITGB2, ITPA, JCAD, KANK3, KCNF1, KCNN1, KHDRBS3, KHK, KLHDC8A, LCP1, LDHA, LENG9, LGALS3BP, LILRA3,
LMO2, LRFN4, LYPD1, MACROH2A2, MALRD1, MANF, MAP2K6, MAP3K8, MAPT, MBD3L5, MCEMP1, MEPCE, METTL25B, MGP, MICOS13, MLC1, MLST8, MRPL12, MRPL40, MRPL52, MRPL57, MRPS34, MTURN, MYC, MYEOV,
NDUFAF3, NEU4, NKX2-2, NKX6-1, NMRAL1, NOP10, NPM3, NPTXR, NRG1, NRGN, NTNG1, NXT1, OLFM2, ORAI1, PADI2, PAFAH1B3, PAM16, PARM1, PC, PCDH8, PDIA5, PEX16, PFN1, PGLS, PIK3IP1,
PKN1, PMVK, POLD4, PRAC1, PRDM8, PRR19, PTK2B, PUSL1, RAB3A, RAD23A, RCAN3, RGS16, RHOD, RING1, RNASET2, RP11-124L9.1, RPL13, RPL28, RPL36AL, RPP25, RRP9, RUVBL1, S100A10, S100A11, S100A4,
SAA2, SAP30, SCO2, SEMA3F, SIRPA, SLC25A19, SLC25A6, SLC26A7, SLC35C1, SLC38A5, SLC39A4, SLC43A3, SLCO3A1, SNAPC2, SNHG32, SOX1, SPATA2L, SPRY2, SRM, ST3GAL3, STEAP1, STEAP1B, STEAP3, STK17A, STXBP2,
TAC3, TBC1D15, TEKT4P2, TKFC, TLE2, TLE5, TMEFF2, TNNT1, TOX2, TPMT, TRMT61A, TRPM4, TRPT1, TTLL12, TUBB6, TXNL4A, TYSND1, USP18, VARS1, VEGFB, VKORC1, WI2-1896O14.1, XDH, YJU2, ZNF593
